Organism: Homo sapiens
Source: Harmonizome dataset CM4AI KOLF21J CRISPRi Gene Perturbation Atlas
Set type: gene perturbation
Association: gene-gene perturbation associations by differential expression of gene A following perturbation of gene B
Measurement: gene expression by RNA-seq

Increased expression (357):
KLHL35, PI15, NPRL2, IL18BP, SLC8A3, SLC25A28, DUSP1, CACNB3, SCN4B, TDRD5, CADM2, PNPLA7, SLIT1, CCDC121, WDR88, TFAP2C, HHAT, LPAR6, MYO3B, CRB2, FITM2, TNFRSF13C, ERN2, TMEM59L, OCA2,
H3C1, EXD1, RBP5, BMP5, PARP10, CPEB2, FNDC11, MAFA, CD247, SEMA6A, DDX39B, ABHD4, PCDHB9, LGR6, CRB1, YY2, HYAL3, GMNC, TNNI1, SPMIP4, ZNF469, SHD, MUC1, FGL2, PCDHB7,
SPOCK2, PARP3, C1orf53, DIO2, COQ6, TP73, ZNF491, GPR52, SIRT4, HBZ, NPPC, SUMO4, CCDC62, FRMD1, VAMP1, PMFBP1, MROH2B, TRIM73, SLC39A5, SLC5A12, SUSD2, PCDH9, KCNIP4, MOGAT3, FTCD,
MEIKIN, LRG1, CRYL1, GPR20, OXCT2, VSTM2L, PROB1, STAG3, FAM194C, KCNJ2, PAX5, TRIL, TCL1B, KCNE5, LBP, TNFSF18, WLS, UMODL1, TDRD7, KIF1C-AS1, CLDN18, ALX4, SIM1, AHNAK2, DNAAF1,
SLC2A9, CYP2C8, CSGALNACT1, IFIT1B, MASP2, PIRT, C10orf53, MYL10, ZNF446, BHLHE41, ABCA9, SLC22A1, LTB4R2, GPX2, SYT15B, SAXO4, SPDYE12, DISP3, GARIN2, CFAP157, GARIN5A, MINAR2, STUM, LOC122539214, RESF1,
H1-2, ALPG, ERVW-1, PCDHGA9, GBP3, SAPCD1, GPSM3, LTB, BEST1, SERTAD1, LGALS7B, BRD10, C5orf58, TFPI, IFIT5, RBBP7, ACOT1, LIPC, ATP13A5, DNAI2, RAG2, DPF3, FAM3B, KBTBD12, SMOC1,
HMGCLL1, CRLF2, TSGA10IP, SAMD14, IL1R1, PP2D1, NLK, OVOL1, CLDN23, S100G, TMEM179, KLRF1, GHRHR, C1orf167, FAABTP, MSX2, MEDAG, BBS9, THPO, POLR2J2, STKLD1, ZMYND10, CRYBB3, CCDC74B, CDHR1,
MIEF2, PRM1, SLC52A1, TDRD12, LAIR1, CAMTA2, ARG1, MRAP, TRIM58, TBXA2R, PCDHGA3, PCDHGA2, IFNL4, ETNPPL, GRK7, FATE1, ZNF471, CEACAM16, SPATA32, KCNC2, DOC2B, NFS1, EBF2, FNDC1, LRRC43,
SRRM5, EREG, SOWAHD, SYPL2, LCT, RAD51AP2, BSCL2, P2RY11, SEC14L4, CSDC2, MOS, ORM2, KCTD19, CLUL1, INSL3, ABLIM3, ASXL3, SERPINB3, PLA2G2A, GBX2, KCP, ZBTB7C, WNT4, FBXO15, BHLHA15,
LYPD5, GNMT, SLC38A8, TEX19, COL17A1, PPP1R14D, CER1, SCARF1, DENND1C, PDZRN4, EGR2, TTC16, KLK8, CFAP47, HK3, MAP6, FERMT3, SVOPL, FCHSD1, CCDC178, BOLL, MPZ, TMEM81, ZNF165, KCNK10,
CDAN1, CYP27B1, PTAFR, ADRA1D, TMPRSS15, AGBL4, LY6G5B, LY6G5C, ZFP36, SLC28A1, DISP2, IL17C, CHRDL2, CHD2, PGBD4, TP53TG5, LVRN, NMUR1, CAMK1G, FGF4, FGF8, WAS, CYSRT1, NR2F1, CD36,
AREG, NLRP12, TRPM5, NUTM2F, TRAPPC2B, FUT3, TULP3, PIK3C2G, ALOX15B, NRBP2, FSTL3, SCN3B, NUTM2G, FUT4, KCNJ11, OR56B4, PMEPA1, ABHD1, CLPSL1, LPP, KIAA0825, SGF29, OMD, DIP2C, FBXO11,
APOO, NEK1, HEMK1, RELL2, MAP7D2, ANAPC13, SLC12A4, NEFM, PLD5, FAM110B, ZNF737, MCOLN1, PCDHA12, GRAMD1A, CNTNAP2, MON2, FGGY, TSFM, NFIB, OSBPL11, SPATA17, MMP9, IGFBP6, ABCC10, DNAJC15,
SCAF8, COMMD7, SULF2, GNGT2, C1QTNF3, PCSK2, CD79B, PADI3, ERMAP, PM20D1, GABBR2, IZUMO2, LRRC36, CLEC2L, ABCB1, ATP10B, CDK19, AAR2, PWWP2A, HYCC1, CEP97, SAT2, PAQR3, INPP5D, SKA2,
CNTN1, ARMH3, PTBP3, EPM2A, SLC29A2, ZMAT3, PDE4B

Decreased expression (186):
ITGA4, SEC14L2, NOC4L, BEND3, LGALS1, PRKDC, RASEF, C19orf81, PRKAB1, TNXB, GADD45GIP1, NSDHL, VEGFC, PCDHA9, DHCR24, LHX6, SLC2A14, PVALB, RHOG, DYRK3, NAPRT, TK1, FRMPD3, MIS12, ETF1,
POLM, TNFRSF19, RDH13, ATRAID, IL1RAPL1, ZNF615, HAPLN4, CACNB1, GNL3, BSG, TRIM11, DOLPP1, MORN2, XKR8, IMPA2, PRSS35, P4HTM, ERBB2, SCARA3, CIART, ATG2B, COL4A1, DYNC2H1, GPR162, IVD,
RPLP1, DLGAP4, CCDC25, FAM193B, ARVCF, CALB2, ZNF540, SUGT1, CRYBB1, DLL3, ATRN, H1-1, SIRPA, IFT70B, PDXP, H3C4, HFE, BUB1B-PAK6, CD24, TEPSIN, MXRA8, GTF2IRD2, POU2F3, RHBG, HSP90AB1,
KANK4, DNAJC28, AP1S2, CREM, TMEM234, TGFBR3L, REC114, SMARCA2, PODXL, ATP2C2, FOXI3, CCDC7, UGT3A1, FNDC5, C1QTNF1, SAXO6, TLCD1, HNRNPM, CTR9, ARPC1B, SLC35F1, DYNLL1, FREM1, CASTOR2, CALN1,
POC5, TIMP2, ZNF660, GCNT4, CCNB1, GTF3C3, PRMT1, TOR1AIP2, UNC93B1, PPOX, ARHGAP4, DTWD1, GRID1, MOCS3, RPL29, SPATA20, USP21, ALDH1L2, FBXW12, EME2, FLOT2, SLC35E2B, BEX3, PRKG1, YIPF6,
ANKRD11, SLC71A2, NUP42, TMED3, DYNC1H1, BACH2, UBLCP1, CTNND2, RAPGEF5, SLC25A6, RBM3, ENTREP3, CGREF1, PTPRS, ZNF653, CRACR2A, ZFAND2B, SPATA21, HCK, KCNS3, ACP5, ACKR4, RAPGEFL1, AIP, TRIM45,
PLXNA4, KLRD1, PKP3, DGKQ, NDST3, ENPEP, IGSF11, HNRNPA1L2, TNFSF12, MTHFD2L, UTP23, PDCD6IP, PRKAG2, XPOT, CES2, RRAS, TMED1, OSCAR, CKMT1A, ZNF184, FABP7, STPG4, GOLT1A, TACC3, ATP1A1,
RPP21, ZMYM3, KIAA1549L, CA11, CACYBP, ACACA, TMEM80, NDUFV1, RAD18, RFK, RPF1

Set: FNBP4
formin binding protein 4.  (NCBI Entrez Gene Database, 23360)
